Organism: Homo sapiens
Source: Enrichr library RNAseq Automatic GEO Signatures Human
Set type: genes differentially expressed between conditions of a GEO RNA-seq study

Up-regulated or higher (250):
EID2B, IFI30, AGAP6, KIF11, PIEZO1, RP11-467L13.5, ACP5, NNMT, LY6E, TRAM1, ARHGAP17, MCOLN1, XXBAC-BPG246D15.9, CHST14, C2CD2, FBXO39, CMTM6, RHEBP2, SLC5A2, HS3ST3B1, IFI44, AKR1C3, NUDT5, TEX264, TAP1,
AP5M1, EXOSC9, DNAJB4, RSAD2, PNPT1, CLN3, CACHD1, WLS, QPRT, CTSK, MTUS2, MROH7-TTC4, PLSCR1, TWIST2, KLHL23, SIX4, RIGI, ABHD4, SEMA4G, AF111168.1, TRIM14, ABCB6, RP11-745O10.4, H2BC5, DDX60L,
APOL6, ACVR1, CD47, KNTC1, MCFD2, SHISA5, SOCS3, TMEM26, CHST2, NEU1, SHLD2P3, CTSO, ISG15, IFI6, SLC38A6, TMCO1, SMIM11, MAP7, TAPBP, NR4A2, SLC11A2, FO538757.1, PCDHGC3, KRT10-AS1, AGTRAP,
DEGS1, DNAJC1, STC2, SNTB1, SEMA3A, IL4R, HERC4, TYSND1, IL7R, IRF9, GPAT3, ANKS4B, BSCL2, P3H2, DCN, CCL5, HLA-F, EIF2AK2, PCED1B, ECE2, IL1RN, PIGO, DUSP14, SPCS3, CLIC6,
BEX1, SKA2, PANX2, FOXM1, ADIPOR1, PARP9, DDX60, PEDS1-UBE2V1, SPDYE10, LRP11, TMEM41B, UNK, NPTX1, RUMY3, DYSF, ATP6V1E2, SLC16A14, SLC7A6OS, ADAM12, MT1X, CASP1, PPIH, MAP2, NPIPA1, MT1F,
NTM, TNFRSF6B, SPATA2, APCDD1L, ATP6V0B, HELZ2, SLC17A5, KCNJ8, CISD2, IFI44L, IFI16, PARP12, S1PR1, ITGAX, STOM, SLC4A11, AOPEP, TRIM22, SFT2D3, LRATD1, UPK3BL1, AFAP1L2, RECK, STAT2, DHRS7,
PROCR, P2RX5, PIGB, IGHVII-30-43, IFITM3, HMGA1, ATP6V0C, LDLRAD3, TMX3, MAP3K7CL, OAS2, IFI35, RNF149, TBC1D3I, RP11-309L24.6, FOSL1, C1RL, ARSI, ACSBG1, UNC93B1, PIGV, ANKRD29, NPC1, AC006116.27, MT1E,
TRIM25, SQOR, ABHD17C, H2BC12L, TM9SF4, WDR83, PLEKHF1, APOL2, GBGT1, PARP14, ANGPTL2, HOXD4, IFITM1, S1PR5, GREM1, SECTM1, PLOD2, IFNAR2, JAM3, TMED5, ST7, RP11-570L14.1, IFI27, BST2, IL23A,
TMEM229B, WASH4P, DAGLB, B3GAT3, MT1M, RPL15P3, CDC37L1, ADAR, STAT1, KCNK1, CREB3L1, CCN3, TXN, PARP4P1, UBE2SP1, RP11-212D19.4, XYLT2, DPP9, GALC, LOC102724594, ITGA5, ZBTB43, HYOU1, TNFRSF11B, DTX3L,
PIM1, REC8, MTERF3, ALG3, TAP2, DOCK5, CLPTM1, SMIM43, RTP4, PTGS1, C7orf25, SPDL1, FGF7, AKR1B1, FZD6, SLITRK5, SH3KBP1, OAS3, ITGA3, UQCC2, AKAP19, ARHGAP26, MZT1, LACTB2, BIRC3

Down-regulated or lower (250):
AADAT ABHD13 AC073610.5 ADAM9 ADAMTS10 ADAMTS15 AGFG2 AHNAK AHNAK2 ALDH1A3 ANKRD46 APCDD1 ARHGAP6 ARSB ASIC1 ATAT1 ATP7A ATP9A B3GLCT BCAT1 BCL2L2-PABPN1 BDKRB2 BMPR1B C14orf132 CAMSAP1
CBX1 CCDC112 CCNJ CD274 CD37 CDK3 CDK6 CDKL1 CDV3 CERS6 CHD3 CHIC1 CHML CHTF8 CHUK CKB CMPK1 CMTM4 CNOT6 CNPPD1 CNTN3 CORO7 CPNE7 CSNK1G1 CSPG4P12
CTD-2207O23.3 CTD-3074O7.11 CTDSPL DBN1 DDIT4 DNALI1 DNM1P51 DYNLL2 EAPP EDNRA EHD1 EIF1AX ELN ENAH ENDOV ENO2 EPS15 ERMP1 FAM131B FAM186B FAM199X FBXO32 FSBP FTH1P20 GALNT7
GBP2 GCSHP5 GDF11 GGT5 GMFB GNS GPR161 GPR75 GPX1 GPX3 HAND2 HAPLN3 HDAC9 HECA HENMT1 HIC1 HIP1R HPD ICA1L IGF1 INKA2 INTS6L IQCN ITGA10 ITIH4
ITPR1 JAK2 JAZF1 JUP KCTD12 KIF3A KIF5B KRABD2 KRT8P36 LAMB1 LAMB4 LIFR LIMS2 LONRF2 LPGAT1 LPIN3 LPP LRRC17 LRRC37A LSM11 LSM12P1 LTBP1 MAMDC2 MAPK6 MARCKSL1
MATCAP1 MATN2 MEDAG MEFV MELTF MEST MEX3A MICAL1 MICALL1 MMAB MMP23B MTURN MYO10 MYO15B MYOD1 NBPF10 NBPF20 NCR3LG1 NEK4 NFE2L1 NIBAN2 NPAS2 NPIPA3 OBSL1 OFD1
OSR1 OSR2 PAPLN PBXIP1 PCDHGA9 PCGF5 PDPK2P PEAR1 PHLDA1 PHLDB1 PI15 PIK3R1 PIK3R3 PLB1 PLEKHA8 PLSCR4 PLXNB1 POC1B-GALNT4 POFUT4 POLR3D POMK PPEF2 PPP2R1B PRKAR2A PTBP3
PTMA PTPRN R3HDM4 RAB13 RASD1 RASL10B RASSF3 RBBP4P1 RBPJ RFTN1 RGS11 RIPOR2 RMDN2 RMND5A RNF14 RNF141 RNF41 ROCK1 RORB RP11-188C12.2 RP11-411B6.6 RP11-705C15.2 RP11-80H18.3 RPAP3 SARM1
SCAI SCML1 SECISBP2 SELENOH SEMA3B SESTD1 SFXN1 SH3BP5 SHANK3 SLC24A1 SLC25A18 SLC25A29 SLC2A14 SLC4A3 SLC6A8 SOX4 SPECC1L-ADORA2A SSRP1 SST STRN SUMO2 TAF15 TBC1D13 TBCEL TES
TFDP2 TGFBI TMEM204 TMEM35A TMSB4X TNXB TREH TRIB3 TRIM37 TUBA1A UBXN2B ULK2 USP22 USP24 ZC3HAV1L ZEB1 ZFHX3 ZFP28 ZFP42 ZFTA ZNF3 ZNF397 ZNF532 ZNF589 ZNF697

Gene set: Atcc 4003 Sox4 Abolished GSE146280 1
Study: GSE146280
